Organism: Homo sapiens
Source: Enrichr library LINCS L1000 Chem Pert
Set type: genes differentially expressed after treatment with a drug or compound
Resource: https://clue.io/

Up-regulated or higher (36):
DLGAP4 COMMD4 GCLC SIGLEC7 CA12 ITGBL1 IGF1R NPRL3 YME1L1 ARHGAP28 NAXD CFAP45 NOTCH1 JAG2 DSG2 AAGAB NPAS2 ABL1 HDAC6 PRPF18 CHAC1 AAK1 KLHL27 LONP2 BATF
DUSP26 CBFA2T2 QKI ARID4B CLCNKB CACYBP GMNN IPPK CLCN7 RELB CA4

Down-regulated or lower (18):
- ARHGAP25 (Rho GTPase activating protein 25)
- ARRB2 (arrestin beta 2)
- ASF1A (anti-silencing function 1A histone chaperone)
- ASS1 (argininosuccinate synthase 1)
- B4GALT7 (beta-1,4-galactosyltransferase 7)
- BTC (betacellulin)
- CASP2 (caspase 2)
- CD59 (CD59 molecule (CD59 blood group))
- CDKN2D (cyclin dependent kinase inhibitor 2D)
- CLDN7 (claudin 7)
- CSTF1 (cleavage stimulation factor subunit 1)
- ESS2 (ess-2 spliceosome associated protein)
- EXOC5 (exocyst complex component 5)
- GORASP2 (golgi reassembly stacking protein 2)
- H3C11 (H3 clustered histone 11)
- NMT1 (N-myristoyltransferase 1)
- NOP14-AS1 (NOP14 antisense RNA 1)
- ZNF821 (zinc finger protein 821)

Gene set: CPC006 PC3 24H-trifluoperazine dihydrochloride-10.0
